Silenced gene: TMEM131L
Species: Homo sapiens
Database: CM4AI KOLF21J CRISPRi Gene Perturbation Atlas, Harmonizome

Up-regulated genes (259):
ABI3, ABTB1, ACAN, ACTR3B, AHSG, ALG10B, ALOX15, ALPK2, ALX1, ANGPTL5, ART1, ART3, AUNIP, AZU1, BAAT, BACC1, BTK, BTN1A1, BTNL3, C11orf71, C16orf86, C1orf146, C1QL4, C20orf203, C3orf22,
CACNB2, CALHM5, CALM2, CALU, CAMK2A, CANT1, CATSPERD, CCDC154, CCDC183, CCDC62, CCN5, CCR9, CD70, CDH22, CDK20, CFAP184, CFAP299, CHCT1, CISH, CLIP4, CMKLR1, CMTM5, CNFN, CNTF, COL11A2,
COL19A1, COL24A1, COX7B2, CPA2, CRYGS, CSTA, CYP26A1, CYP27B1, DBH, DCAF12L2, DDHD1, DGCR6, DGCR6L, DICER1, DLK1, DNAH8, DNTT, ELF4, EPHX4, EPN3, ERAS, ERFL, ERGIC1, ETV3L, EXOC1L,
FAM178B, FAM240C, FCGR2A, FOXN4, FRAS1, FRG2C, FUT6, GABBR2, GABRA1, GFER, GFY, GJA9, GJB3, GJD2, GNAT3, GOLGA2, GOLGA6C, GOLGA8T, GPBAR1, GPRC5A, GRAP, GRM6, GYPB, H1-6, H2AC14,
HBG2, HCRT, HES3, HHLA2, HOATZ, HPGD, HSPB1, IDO2, IGFL4, IL17B, IL18R1, IQCF1, IRF4, IRX3, ITIH2, KCNA5, KCNA6, KCNA7, KDM4D, KLHL10, KLK2, LAMB3, LCAT, LGALS14, LGR6,
LOC124900192, LRIF1, LRRC4C, LYZ, MAEL, MAFA, MAP3K7CL, MARCHF10, MBP, MESP1, MINDY4B, MOGAT1, MRAP, MRLN, MRPL3, MRPL53, MST1, MUSK, MUSTN1, MYOC, MYOZ1, NAA11, NDUFAF2, NLRP10, NOG,
NPIPA8, NUDT17, NUDT9, NUTM2D, OR10G4, OR8D4, OR9Q1, OXTR, P2RX7, P2RY8, PAPOLA, PCBP1, PCDHB10, PCDHB14, PCDHB4, PCDHGA3, PCDHGA4, PHACTR3, PICK1, PLAC1, PLGLB1, PMEPA1, PNPLA1, POGLUT3, PPP1R36,
PPTC7, PRDX4, PRR29, PRTG, PSPN, PTGR1, PTPN22, PTPN4, RAD51B, RAET1G, RASGRF1, RBBP8NL, RBM46, RBMXL3, RGS4, RIN1, RIPOR3, RRAD, RRP1, RTN4, RUNX3, S100A14, SCARA5, SCN3A, SEL1L2,
SERPINA5, SERPINE3, SEZ6L, SH2D6, SH3RF1, SIGLEC5, SIM2, SIRPB2, SLA2, SLC16A8, SLC31A2, SLC35D3, SLC38A4, SLC39A4, SLC46A2, SLC50A1, SLC5A11, SLC5A8, SLC6A20, SMIM36, SMN1, SMYD1, SON, SPATS1, SPEF1,
SPOCK1, SPOCK2, SSC4D, SSR3, SUPT20HL2, TACSTD2, TAS2R46, TBC1D28, TBX15, TCEA3, TCN2, THRSP, TM4SF1, TMEM11, TMEM151A, TMEM176B, TMEM240, UBXN10, UGT1A8, UPK1B, UROC1, VILL, VWA3A, WAS, WBP2NL,
WFDC1, WFDC8, XK, ZC3H11D, ZDHHC11B, ZNF469, ZNF599, ZNF792, ZYG11A
